Crispr Non-Canonical Nucleosome Baf GSE129846 9
Mus musculus, Enrichr library RNAseq Automatic GEO Signatures Mouse

Study: GSE129846
Set type: genes differentially expressed between conditions of a GEO RNA-seq study

Up-regulated or higher (250):
Epb41l2, Fam98b, Stk38l, Noazfp, Rad18, Gar1, Hspd1, Ppan, Vldlr, Cks2, Cep43, Hmgn1, Ssrp1, Timeless, Mrto4, Nup93, Tcp1, Nsun2, Cinp, Nasp, Pla2g12a, Ifrd2, Aldh2, Cpd, Shmt2,
Eif4a2, Pebp1, Cnbp, Plxna3, Pa2g4, Rrp1b, Adarb1, Rpl36a-ps2, Umps, Fmnl3, Ctps1, Egln3, Fkbp4, Cnn3, Vdac2, Ilf3, Mthfd1, Hmgb3, Ptk2, Rpl14-ps1, Syce2, Asns, Cct3, Tgfbr1, Prelid3b,
Hnrnpdl, Mcm2, Pfn2, Rgs16, Topbp1, Parp1, Lmnb2, Lamc3, Erh, Gars1, Cdca7, Hmgb2, Rplp2, Set, Cdc7, Nap1l1, Ahi1, Suclg1, Snrpa1, Metap1, Nop56, Dtl, Rpl35, Hnrnph1, Adgrl1,
Cct2, Eprs1, Gart, Me2, Ipo7, Mt2, U2af1, Htra2, Acat2, Tfdp1, Ruvbl1, Anp32b, Tube1, Ttc3, Mcm4, Ipo5, Ryk, Slc7a1, Rad51, Hsp90ab1, Prmt7, Nars1, Higd1a, Rdx, Rbbp7,
Sdad1, Armcx6, Nr4a3, Slc39a8, Gm15387, Ero1a, Hnrnpa3, Enkd1, Rps8, Bmyc, Rcc2, Hmgn5, Slc35g1, Hspe1, Sapcd2, Ybx3, Lonp1, Hnrnpa1, Basp1, Cars1, Cdc45, Ran, Erlin1, Ezh2, Spire1,
Hspa9, Kdm5d, Marcksl1, Pdap1, Mcm10, Npm1, Tfrc, Ybx1, Rbpj, Gm7536, Slc35d3, Atic, Fus, Eif2b3, Tgm2, Srsf7, Smyd2, Armcx4, Map9, Reep1, Rpl21, Grin1, Xpot, Galk1, Lyar,
Spp1, Lta, Ccl3, Bcat1, Iars1, Mcm7, Eno2, Eef2k, Psmd7, Mcm3, Ftsj3, Shmt1, Igfbp4, Mpc1, Gm28661, Fbl, Ptma, Mt1, Phgdh, Gcat, Cct7, Bora, Afdn, Insig1, Fabp5,
Lmnb1, Trip13, St13, Fzd7, Ddx1, Ddx3y, Clpb, Pmvk, Gtpbp4, Smyd3, Myb, C1qbp, Lig1, Selenoh, Rpl36, Gbp5, Noc2l, Rabggtb, Park7, Tns4, Mcm6, Pabpc4, Nup205, Pde7a, Fh1,
Mtf2, Wdr43, Tipin, Lsm4, Yars1, Dut, Rgs1, Nubp1, Rps2, Slc25a5, Mrpl23, Gnl3, Snrpf, Zwilch, Cth, Mcm5, Irf4, Lars1, Impdh2, Snrpd3, Ivns1abp, Tbc1d31, Acp1, Nucleolin, Atf4,
Tubb2b, Rpl30, Uqcrq, Polr3e, Cks1b, Sgk1, Rpl10, Egr2, Mrps10, Cct5, Irf8, Dkc1, Dnaja1, Aldh18a1, Pals2, Eif2s2, Psat1, Nek6, Eef1g, Uhrf1, Uap1, Ankrd28, Atr, Rpsa, Sec61g

Down-regulated or lower (250):
Arhgef11, Spn, Lrrc32, Cd52, Dennd1b, Rps2-ps10, RP24-560O24.2, Vsir, Ccnd2, Ppm1h, Ly6e, Pim2, Rasgrp2, Wnk1, Tapbp, Smad5, Ifitm1, Stat4, Rap1gap2, Ifi209, Ep300, Lpcat4, Ripor2, Sh2d3c, Abcg1,
Lzts2, Prkcq, Gvin3, Tgfbr2, Hipk2, Pea15a, Satb1, Dok2, Cd8a, Zbp1, Pik3r5, Tcp11l2, Hsd11b1, Bcl3, Hip1r, St6gal1, Gvin2, Tanc1, Gvin1, Klf2, 9930111J21Rik2, Txnip, Rgs14, Ighd, Runx3,
Ppp1r18, Zyx, Myo1f, Trbc1, Gimap7, Ighm, Gpsm3, Il2rb, Rxra, Arl4c, Tent5a, Pik3r1, Tbc1d20, Pglyrp2, Ifitm3, Mxd1, Lgals3, E2f2, Cmip, S1pr4, Lbh, Tnrc6b, Epsti1, Ms4a6b, Cables1,
Ifi206, Cdc25b, Nfatc2, Serinc3, Ube2h, Socs3, Arid5b, Ppp1r9b, Saraf, Rin3, Cdipt, Cyth4, Cyth1, Il2rg, Tmem64, Jaml, Itpkb, Ccr2, Cd247, Klf13, Bin2, Trgc2, Gna15, Gata3, Rpl15-ps3,
Rigi, Lilrb4b, B4galt1, Ltf, Glipr1, Ecm1, Npc2, Cxcr3, Bcl2l11, Ipcef1, Tgtp2, Lsp1, Lfng, Slfn5, Lrrc8c, Kcna3, AIM1, Gm2a, N4bp1, Rcsd1, Tgtp1, Dtx3l, Lime1, Gbp2, Tcf7,
Madd, Arhgef18, Il4ra, Pglyrp1, Ptpn13, Itm2c, Gbp4, Nrp1, Kbtbd11, Drc1, Slfn8, Gata1, Gbp6, Actr3b, Foxo1, Rapgef2, Prkx, Evl, Ypel3, Prex1, Il12rb2, Slfn1, Gimap4, Tnfsf10, S100a4,
Nipal3, 9930111J21Rik1, Gbp8, Cblb, Pag1, Cd27, Ahdc1, Stk10, Nfatc3, Pbxip1, Dusp7, Selplg, Ptprcap, Prf1, Macf1, Nin, Fam53b, Tmem63a, Castor2, Osbpl5, Akna, Gpr55, Fxyd5, Lilrb4a, Btg2,
Ablim1, Gzma, Snx9, Cd48, Pcyt1a, Nsd3, Gvin-ps6, Il1rl1, Gzmb, Samhd1, Ptpn9, Gvin4, L1cam, Atf7ip, Trib2, Klf3, Laptm5, Parp14, Tmem229b, Cd8b1, Rasa3, Baz2a, Rarg, Myadm, Syt11,
Pde2a, Rasgrp4, Arap2, Trbc2, Itgb3, Sla2, Gzmc, Rnf44, Ctdsp2, Igflr1, Resf1, Atp8b4, Abhd2, Inpp5d, Oas3, Eeig1, Tent5c, Ly6c1, Vps13c, Ccr4, Kat6a, Itpr2, Ifi203, Irf2, Fli1,
Lgals3bp, Sell, Rasgrp1, Frmd5, Gpr68, Shisa5, Lasp1, Gpld1, Aak1, Lag3, Ifitm2, Capn2, Nacc2, Plekho2, Klf7, Ptk2b, Slfn2, Ppm1l, Tnfrsf26, Fry, Cd2, Zbtb4, Gpr146, Emb, Gbp7
